# chloroquine-7012

Organism: Homo sapiens
Source: Harmonizome dataset CMAP Signatures of Differentially Expressed Genes for Small Molecules
Set type: small molecule perturbation
Association: gene-small molecule associations by differential expression of gene following small molecule perturbation
Measurement: gene expression by microarray

Increased expression (99):
- TRPC1 (transient receptor potential cation channel subfamily C member 1)
- HNMT (histamine N-methyltransferase)
- IFNAR1 (interferon alpha and beta receptor subunit 1)
- ARAP1 (ArfGAP with RhoGAP domain, ankyrin repeat and PH domain 1)
- KCNK12 (potassium two pore domain channel subfamily K member 12)
- ESR1 (estrogen receptor 1)
- ELK4 (ETS transcription factor ELK4)
- ADAP1 (ArfGAP with dual PH domains 1)
- DTNA (dystrobrevin alpha)
- SP1 (Sp1 transcription factor)
- TTLL5 (tubulin tyrosine ligase like 5)
- PACS1 (phosphofurin acidic cluster sorting protein 1)
- TMC6 (transmembrane channel like 6)
- RELB (RELB proto-oncogene, NF-kB subunit)
- CASP4 (caspase 4)
- PLXNA3 (plexin A3)
- CUL5 (cullin 5)
- BICRAL (BICRA like chromatin remodeling complex associated protein)
- TMEM63A (transmembrane protein 63A)
- RNF2 (ring finger protein 2)
- FHL1 (four and a half LIM domains 1)
- FOSL2 (FOS like 2, AP-1 transcription factor subunit)
- NAG18
- COMT (catechol-O-methyltransferase)
- CASP5 (caspase 5)
- GABRA2 (gamma-aminobutyric acid type A receptor subunit alpha2)
- SCARB2 (scavenger receptor class B member 2)
- PAX5 (paired box 5)
- XAF1 (XIAP associated factor 1)
- SAP30 (Sin3A associated protein 30)
- ZNF324 (zinc finger protein 324)
- RNF39 (ring finger protein 39)
- ONECUT2 (one cut homeobox 2)
- KAZALD1 (Kazal type serine peptidase inhibitor domain 1)
- LHX6 (LIM homeobox 6)
- STAM2 (signal transducing adaptor molecule 2)
- SHOX2 (SHOX homeobox 2)
- HEG1 (heart development protein with EGF like domains 1)
- PRKD3 (protein kinase D3)
- GLYR1 (glyoxylate reductase 1 homolog)
- CCPG1 (cell cycle progression 1)
- SAMD9 (sterile alpha motif domain containing 9)
- TMPRSS2 (transmembrane serine protease 2)
- ALOX15 (arachidonate 15-lipoxygenase)
- TMEM45A (transmembrane protein 45A)
- PMS2P2 (PMS1 homolog 2, mismatch repair system component pseudogene 2)
- RAB30 (RAB30, member RAS oncogene family)
- TRAPPC10 (trafficking protein particle complex subunit 10)
- BCAN (brevican)
- G0S2 (G0/G1 switch 2)
- PGR (progesterone receptor)
- COA1 (cytochrome c oxidase assembly factor 1)
- CTDSPL (CTD small phosphatase like)
- TAF9B (TATA-box binding protein associated factor 9b)
- DYRK3 (dual specificity tyrosine phosphorylation regulated kinase 3)
- RPLP2 (ribosomal protein lateral stalk subunit P2)
- HOXB6 (homeobox B6)
- PRKAR2A (protein kinase cAMP-dependent type II regulatory subunit alpha)
- NPIPB15 (nuclear pore complex interacting protein family member B15)
- CCDC93 (CCC complex scaffolding subunit CCDC93)
- GAD1 (glutamate decarboxylase 1)
- PDAP1 (PDGFA associated protein 1)
- ABCF2 (ATP binding cassette subfamily F member 2)
- TPP1 (tripeptidyl peptidase 1)
- MTSS2 (MTSS I-BAR domain containing 2)
- IGLJ3 (immunoglobulin lambda joining 3)
- CALD1 (caldesmon 1)
- SOWAHC (sosondowah ankyrin repeat domain family member C)
- TUBA3C (tubulin alpha 3c)
- RCAN3 (regulator of calcineurin 3)
- PLPP3 (phospholipid phosphatase 3)
- ZNF821 (zinc finger protein 821)
- ZNF318 (zinc finger protein 318)
- MAP4 (microtubule associated protein 4)
- PTGER3 (prostaglandin E receptor 3)
- POM121 (POM121 transmembrane nucleoporin)
- CREBZF (CREB/ATF bZIP transcription factor)
- ITGA3 (integrin subunit alpha 3)
- TTC9 (tetratricopeptide repeat domain 9)
- ZNF134 (zinc finger protein 134)
- AAGAB (alpha and gamma adaptin binding protein)
- TRPC3 (transient receptor potential cation channel subfamily C member 3)
- S100A13 (S100 calcium binding protein A13)
- ARHGEF10 (Rho guanine nucleotide exchange factor 10)
- AK1 (adenylate kinase 1)
- SUN2 (Sad1 and UNC84 domain containing 2)
- CEP72 (centrosomal protein 72)
- PDLIM5 (PDZ and LIM domain 5)
- KDM5C (lysine demethylase 5C)
- WIZ (WIZ zinc finger)
- DDR1-DT (DDR1 divergent transcript)
- VDAC3 (voltage dependent anion channel 3)
- NRTN (neurturin)
- NDRG4 (NDRG family member 4)
- COL8A1 (collagen type VIII alpha 1 chain)
- RGS12 (regulator of G protein signaling 12)
- MDM4 (MDM4 regulator of p53)
- ZFAND6 (zinc finger AN1-type containing 6)
- TIMM8A (translocase of inner mitochondrial membrane 8A)

Decreased expression (99):
DIP2A, VPS35L, MINDY3, SPINK4, H1-3, RASSF1, ANKZF1, MED24, C3orf52, TMEM185B, ASPHD1, PLEK2, SYBU, BMP4, TGFB3, METTL2B, SLC25A23, ZNF816, MFSD12, EFNA3, TSPAN1, PCSK7, EPHA2, CAPG, H2AC14,
CCNT1, ZBTB10, KCNS3, AKR1C3, TRMU, HOXC11, C14orf132, PIP5K1C, ERMAP, CIAO3, PALS2, RAC3, KMT5A, OPA3, MAP3K14, FCHO1, DGCR11, LRRC20, ECHDC2, AGPAT3, EML4, PCDHA6, FSD1, HECTD4, B4GALNT1,
EEF2KMT, TWF2, ARRB2, CEP85, ZNF668, TMEM184B, ELOVL4, RFTN1, VAV1, FAAP24, CRISPLD2, GJA1, MTHFSD, MTA2, ABHD17B, ETAA1, DHDDS, AHCTF1, RNF31, HSD17B1, WFS1, IFITM1, HELZ, HIRA, INPP5E,
DYNC2H1, DSCAM, VEGFC, RPL13P5, IRF7, SLC35C1, MITF, GATB, ZNF268, PTCD2, LIN37, ARHGAP10, WDR44, DDIT3, ZNF8, TDRD1, DHX35, THBS3, SNAPC2, KLF3, SIRAL2, CAMKMT, CISH, ZNF14
